# BRD-A41519720_-666_MCF7_24.0_h_10.0_um

Organism: Homo sapiens
Source: Harmonizome dataset LINCS L1000 CMAP Signatures of Differentially Expressed Genes for Small Molecules
Set type: small molecule perturbation
Association: gene-small molecule associations by differential expression of gene following small molecule perturbation
Measurement: gene expression by L1000 assay

Increased expression (25):
1060P11.3, ALDOC, ASNS, ASS1, DDIT4, FTH1, GULP1, HMOX1, IFITM1, LEPR, LTF, MB, NDRG1, NFIL3, NUPR1, PCK2, PHGDH, PSAT1, S100A9, SCD, SCGB2A2, SLC7A5, TSC22D3, TSKU, VAT1

Decreased expression (7):
CDH1, SMS, GNG11, SPINK1, IL7R, IGFBP5, KIF14
